CRCGN014_HEPG2_3H:K19
Homo sapiens, Harmonizome dataset Carcinogenome Chemical Perturbation Carcinogenicity Signatures

1-nitrosoazocane 21.1 um perturbation at 3 h in HEPG2 (Carcinogenome)

Set type: small molecule perturbation
Association: gene-small molecule perturbation associations by differential expression of gene following small molecule perturbation
Measurement: gene expression by L1000 assay

Increased expression (31):
ABCC5, SQOR, MYLK, NR3C1, NUDT9, MLLT11, UBQLN2, LYN, P4HTM, PRKCH, CHN1, JADE2, LPAR2, NPDC1, GPER1, SMIM29, NOTCH1, SFTPB, CREB1, KIF14, KIF20A, DIPK1A, TGFBR2, CYCS, HSPA1A,
FCHO1, CHMP6, IKBKE, TXNL4B, YIPF5, USP13

Decreased expression (20):
LDHD PCNA IARS2 CCNB2 NRIP1 UBE3C DNM1L CDC25B TLE1 OXA1L ICAM3 SNX11 RGS2 MACF1 NGRN HERPUD1 WDR7 KLHDC8A PRPF4 ACOT8
